# BI-3406_A-427

Organism: Homo sapiens
Source: Harmonizome dataset Tahoe Therapeutics Tahoe 100M Perturbation Atlas
Set type: drug perturbation
Association: gene-drug perturbation associations by differential expression of gene following drug perturbation
Measurement: gene expression by RNA-seq

BI-3406 perturbation in A-427 cell line (Tahoe Therapeutics)

Increased expression (100):
VIM, HSP90AA1, SCD, HSP90AB1, NLGN1, SERPINB2, EEF2, HMGA2, TPI1, SEMA3A, AHNAK, DST, BIRC3, RACK1, TMSB10, ADIPOR2, AKAP12, HSPD1, CALR, LOC112694756, PCDH7, EIF4G1, LDHA, HSPA5, ZSWIM6,
ENO1, CLDN1, HSPA8, LOC102724023, ACTG1, ROBO2, RAB7A, NAP1L1, RPL3, RIMS2, EHBP1, RPL4, RPL23, GJA1, RASAL2, CMIP, ERO1A, RPS4X, ANXA1, SLC7A11, HSP90B1, PRDX1, DOCK1, TMBIM6, TGM2,
SRRM2, DNAJA1, CCND1, PTMA, FLNA, MSRB3, CDK6, TPM4, EGR1, EEF1G, YBX1, TPM3, FAT1, HDAC9, CALM1, TUBB, YAP1, CAP1, FSTL5, CCN2, PKM, CEP112, PITPNC1, SKIL, CUBN,
INTS6, DDX5, UBB, XRCC5, SMURF2, CCT7, GNB1, LPP, FOXP1, RNF213, ETV6, PDGFC, AP2M1, HNRNPU, EZR, SPDYA, GNAS, JUN, PRKDC, HSPH1, CANX, PMEPA1, ERBB4, TUBA1B, EIF4G2

Decreased expression (100):
AREG, SLC2A3, ERRFI1, STARD4, RPS2, ITGB1, GAPDH, CPOX, MMP12, CCNL1, NDUFV2, KDM3A, EGLN1, ANKRD12, TXNRD1, BIRC2, FBXO11, EIF4A2, BIRC6, PUM2, TMEM41B, NKTR, MED13L, ZNF292, RTN4,
ATP5F1B, XPO1, GOLGA4, CEP192, NCOR1, MDM2, TNPO1, NEK7, MGAT4C, YEATS2, ZBTB20, RB1CC1, TAS2R14, OGA, THOC1, RPL38, CEP95, SETD5, LUC7L3, CAMKMT, PREPL, NCAPD2, FBXL20, EPHA6, JMJD1C,
BCAS3, EXOC6B, RPLP2, BRWD3, CDK19, DKK1, LRP6, VMP1, SPAG9, PNISR, RNF13, ADAM17, TAF15, ANKRD36, PNN, RICTOR, USP34, PPP2R2A, TAF1D, RPS29, KLHL24, PIK3CA, NIPBL, ELF2, UBA6,
THOC2, SLC49A4, LCORL, WNK1, POLR2A, HSPA4, ATP11B, CAMTA1, PDE4B, RPS21, KIF5B, CXADR, RSF1, ARHGAP12, CLTC, RASA2, RBM39, ANKHD1, NCOA1, IL6ST, GRB2, WDR41, SBF2, KMT2E, ZNF207
